Organism: Homo sapiens
Source: Enrichr library LINCS L1000 Chem Pert
Set type: genes differentially expressed after treatment with a drug or compound
Resource: https://clue.io/

Up-regulated or higher (128):
- PTPRO (protein tyrosine phosphatase receptor type O)
- TAF6 (TATA-box binding protein associated factor 6)
- TCP10L3 (t-complex 10 like 3 (pseudogene))
- TGFBR2 (transforming growth factor beta receptor 2)
- NBR1 (NBR1 autophagy cargo receptor)
- IGKC (immunoglobulin kappa constant)
- HUNK (hormonally up-regulated Neu-associated kinase)
- ARID4B (AT-rich interaction domain 4B)
- ITGBL1 (integrin subunit beta like 1)
- TM4SF1 (transmembrane 4 L six family member 1)
- TBX10 (T-box transcription factor 10)
- MTMR7 (myotubularin related protein 7)
- HTR5A (5-hydroxytryptamine receptor 5A)
- LHFPL6 (LHFPL tetraspan subfamily member 6)
- IL17RC (interleukin 17 receptor C)
- ADAMTS8 (ADAM metallopeptidase with thrombospondin type 1 motif 8)
- RBCK1 (RANBP2-type and C3HC4-type zinc finger containing 1)
- IER3IP1 (immediate early response 3 interacting protein 1)
- NSUN6 (NOP2/Sun RNA methyltransferase 6)
- NOS2 (nitric oxide synthase 2)
- PRPH (peripherin)
- LMO4 (LIM domain only 4)
- IFI44L (interferon induced protein 44 like)
- TCP10L (t-complex 10 like)
- RENBP (renin binding protein)
- QKI (QKI, KH domain containing RNA binding)
- SEC63 (SEC63 protein translocation regulator)
- PRNP (prion protein (Kanno blood group))
- NCR3 (natural cytotoxicity triggering receptor 3)
- WSB1 (WD repeat and SOCS box containing 1)
- ATOSB (atos homolog B)
- TCF3 (transcription factor 3)
- PLCE1 (phospholipase C epsilon 1)
- MEIS3P1 (Meis homeobox 3 pseudogene 1)
- NUDT18 (nudix hydrolase 18)
- HNRNPA3 (heterogeneous nuclear ribonucleoprotein A3)
- SYNRG (synergin gamma)
- IL22RA1 (interleukin 22 receptor subunit alpha 1)
- RAB3GAP2 (RAB3 GTPase activating non-catalytic protein subunit 2)
- RADX (RPA1 related single stranded DNA binding protein, X-linked)
- ADRA2A (adrenoceptor alpha 2A)
- IDH3B (isocitrate dehydrogenase (NAD(+)) 3 non-catalytic subunit beta)
- MAP4 (microtubule associated protein 4)
- NPAS2 (neuronal PAS domain protein 2)
- PNOC (prepronociceptin)
- KLHL20 (kelch like family member 20)
- DNM1L (dynamin 1L)
- NAV2 (neuron navigator 2)
- P2RY2 (purinergic receptor P2Y2)
- FERMT2 (FERM domain containing kindlin 2)
- KAT8 (lysine acetyltransferase 8)
- NPY (neuropeptide Y)
- PHC1 (polyhomeotic homolog 1)
- PRAMEF11 (PRAME family member 11)
- PMEPA1 (prostate transmembrane protein, androgen induced 1)
- PATJ (PATJ crumbs cell polarity complex component)
- GNAI3 (G protein subunit alpha i3)
- IGF2R (insulin like growth factor 2 receptor)
- AK4 (adenylate kinase 4)
- ADK (adenosine kinase)
- ITIH4 (inter-alpha-trypsin inhibitor heavy chain 4)
- ITPR1 (inositol 1,4,5-trisphosphate receptor type 1)
- LILRA6 (leukocyte immunoglobulin like receptor A6)
- APOA1 (apolipoprotein A1)
- PPIA (peptidylprolyl isomerase A)
- KCNJ12 (potassium inwardly rectifying channel subfamily J member 12)
- JUN (Jun proto-oncogene, AP-1 transcription factor subunit)
- KIF22 (kinesin family member 22)
- DPT (dermatopontin)
- NRXN2 (neurexin 2)
- SRCAP (Snf2 related CREBBP activator protein)
- PRDM5 (PR/SET domain 5)
- CTTN (cortactin)
- TAF1D (TATA-box binding protein associated factor, RNA polymerase I subunit D)
- PPFIBP2 (PPFIB scaffold protein 2)
- MAP2K2 (mitogen-activated protein kinase kinase 2)
- L1CAM (L1 cell adhesion molecule)
- HACL2 (2-hydroxyacyl-CoA lyase 2)
- OLFML2B (olfactomedin like 2B)
- PCMT1 (protein-L-isoaspartate (D-aspartate) O-methyltransferase)
- DIMT1 (DIM1 rRNA methyltransferase and ribosome maturation factor)
- IGLL1 (immunoglobulin lambda like polypeptide 1)
- CDC14A (cell division cycle 14A)
- WFDC8 (WAP four-disulfide core domain 8)
- NR2E3 (nuclear receptor subfamily 2 group E member 3)
- NPHP4 (nephrocystin 4)
- CCL17 (C-C motif chemokine ligand 17)
- TP53AIP1 (tumor protein p53 regulated apoptosis inducing protein 1)
- SHTN1 (shootin 1)
- ATP2B1 (ATPase plasma membrane Ca2+ transporting 1)
- MT1G (metallothionein 1G)
- ATXN2L (ataxin 2 like)
- PRR14 (proline rich 14)
- CPSF7 (cleavage and polyadenylation specific factor 7)
- WNT7A (Wnt family member 7A)
- BBIP1 (BBSome interacting protein 1)
- NRP1 (neuropilin 1)
- KCNMA1 (potassium calcium-activated channel subfamily M alpha 1)
- HUS1 (HUS1 checkpoint clamp component)
- HK1 (hexokinase 1)
- WSB2 (WD repeat and SOCS box containing 2)
- HTT (huntingtin)
- ICA1 (islet cell autoantigen 1)
- EID1 (EP300 interacting inhibitor of differentiation 1)
- CTBP2 (C-terminal binding protein 2)
- PIGF (phosphatidylinositol glycan anchor biosynthesis class F)
- NOX4 (NADPH oxidase 4)
- ERG28 (ergosterol biosynthesis 28 homolog)
- PDE4DIP (phosphodiesterase 4D interacting protein)
- ZNF329 (zinc finger protein 329)
- PVALB (parvalbumin)
- YRDC (yrdC N6-threonylcarbamoyltransferase domain containing)
- IGFALS (insulin like growth factor binding protein acid labile subunit)
- NPTN (neuroplastin)
- NRSN2 (neurensin 2)
- COCH (cochlin)
- SCYL3 (SCY1 like pseudokinase 3)
- ZKSCAN4 (zinc finger with KRAB and SCAN domains 4)
- IDH3A (isocitrate dehydrogenase (NAD(+)) 3 catalytic subunit alpha)
- INF2 (inverted formin 2)
- HSPG2 (heparan sulfate proteoglycan 2)
- P2RY14 (purinergic receptor P2Y14)
- PKLR (pyruvate kinase L/R)
- PBX1 (PBX homeobox 1)
- NEU2 (neuraminidase 2)
- AGER (advanced glycosylation end-product specific receptor)
- IFNW1 (interferon omega 1)
- TCF12 (transcription factor 12)

Down-regulated or lower (147):
DSP, CYLD, SLC25A14, CIAO3, APBB2, LHX1, FCAR, BTG3, CHI3L1, HADH, BRCA2, CALML5, DSG2, CBFB, AUP1, AURKA, UTP25, ABLIM1, CASP3, B4GALT3, TNFRSF21, BTC, COMMD10, KLHL21, JADE2,
HROB, CALM1, SKIC2, ZNF862, AIMP2, ANKRD55, CEP135, CIB2, CABIN1, GRB10, RAB27A, COL8A1, JMJD6, NPC1, EEF1D, CYP1A1, EXOC3, PVRIG, BMP1, GABRA4, IGL, DIAPH1, NALF2, CHMP6, CHD3,
C8A, PHGDH, ATXN7L1, HIKESHI, TMCO1, PSPH, COL9A2, EDNRB, HHEX, HTR3B, TIMP2, AP3S2, FGFR2, BNC2, GTF2E2, DAXX, FDFT1, ATRX, CREBL2, APOC4, CENPI, CCND3, BBX, ISOC1, EPHB2,
SHB, USP14, ESRRA, METRN, GNA11, BHLHE40, CRB1, EIF1AX, GOLGB1, LRP10, COPS8, SH3BP5, NGRN, CACNA1I, EIF4E2, AMZ2, AMACR, HAUS7, PSMC6, CD59, ASIC3, PTK2B, B3GALT1, SLC25A16, PSMD2,
E2F4, ANXA11, ASH1L, ELK4, EIF4A1, CD84, APOD, ATP9A, ACTN2, BECN1, RHOV, ADGRB3, FKBP4, CEP83, ARHGAP32, STAT5B, RAC2, ATP8A1, CNPPD1, PAPPA2, DNAJC4, ARID5B, ADCY10, BGN, DMXL2,
ESS2, BCAT2, EHD1, ADCY1, DNAJC22, CD8B, FGA, FXYD5, CLN3, CHIC2, CFLAR, HEG1, GOLPH3L, HAND2, ARHGAP25, EIF4EBP2, CD86, FAM120A, CYP3A5, ATP6V1D, C3, DNAJB4

Set: CPC014 A549 24H-BRD-K70161581-10.0
